Organism: Homo sapiens
Source: Harmonizome dataset NIBR DRUG-seq U2OS MoA Box Gene Expression Profiles
Set type: drug perturbation
Association: gene-drug perturbation associations by differential expression of gene following drug perturbation
Measurement: gene expression by RNA-seq

Increased expression (1):
- APRT (adenine phosphoribosyltransferase)

Gene list: BF-26-MB27_0.1uM
Dose=0.1uM, Izorlisib, Phosphatidylinositol 3-Kinase gamma (PI3Kgamma) Inhibitors;Phosphatidylinositol 3-Kinase beta (PI3Kbeta) Inhibitors;Phosphatidylinositol 3-Kinase alpha (PI3Kalpha) Inhibitors targeting PIK3CA, PIK3CB, PIK3CG (Novartis, 49784945)
Link: https://pubchem.ncbi.nlm.nih.gov/compound/49784945
